Organism: Homo sapiens
Source: Harmonizome dataset LINCS L1000 CMAP Signatures of Differentially Expressed Genes for Small Molecules
Set type: small molecule perturbation
Association: gene-small molecule associations by differential expression of gene following small molecule perturbation
Measurement: gene expression by L1000 assay

Increased expression (215):
SYT17 AQP1 LRRC1 KLHL24 GRN CIAO3 THBS2 ERBB4 TNS3 HBP1 TMT1A GAS6 ZNF423 PBXIP1 TLE2 ST6GAL1 TPSB2 ITGAV IL1R1 CBLB KLF9 AREG DCN FTH1 ANKRD10
PECAM1 MXRA5 NNMT C1orf54 OPTN IFITM1 H2AC6 TXNIP PLAAT3 ACKR3 TFPI ANXA4 ALDH6A1 CTDSP2 SESN1 RRAS GPRC5B NOX4 GHR EPS8 DEPP1 PTK2 TBC1D16 IGBP1 SAT1
SYNE2 SELENOP RGCC PXDN ASPN SLC35E2B PLIN2 GSN TUBA1A GYPC FADS3 SYNPO SLC7A7 SFRP4 DDAH2 SERPINF1 MMP7 ORAI3 TFPI2 CTBP2 GAA FOXO3 STK38L ZNF292 RARRES1
RNASET2 PHF20 PLCB1 GATA3 GPX3 MAOA FBLN2 LAMP2 CXCR4 EPHA3 VCAN HMOX1 TPP1 CRYBG1 ERBB2 IDS RNASE4 ZMYND8 PDCD4 EFEMP1 GUSBP3 CFB CST1 GPNMB GJA1
HPGD ACTMAP WDR45 HDAC6 CCN5 PYCARD TCEAL4 H2BC5 CDKN1B TCF4 MT1F ANGPTL2 FBLN1 BNIP3L IRF9 BCL6 JUP ABCC3 GABARAPL1 DNAJB2 WDTC1 ADD3 EFEMP2 C1RL AKR1C2
TNS1 FBN1 COL3A1 GLUL ST6GALNAC2 PIK3IP1 ANK3 PDGFD USP6NL SCPEP1 CAV1 SEMA3C CFLAR TCFL5 PLPP3 CALCOCO1 TFAP2A LXN MAP1B MED13L VTCN1 SYNE3 MYO5C FHL1 ADA2
CD99 CD59 CDK19 EFNA1 PLIN1 CFD SERPINA3 COL1A1 DKK3 FOXO4 LTBP1 COL10A1 MAGED2 P4HTM PLXNB2 CHI3L1 MXI1 BTG1 YPEL5 NRN1 EMP1 PEX11A SH3BGRL SPOCK1 PPL
CCNG2 SPATA20 HLA-E ITGBL1 PNRC1 INSR CYBB VAT1 FABP4 SULF1 CEP57 TPSAB1 GBP2 CTSK 1060P11.3 LDOC1 POLD4 ITGA10 FEZ1 SOX4 SLC1A1 TSC22D3 RASGRP1 TRIM22 NFE2L1
ZBTB16 IPO13 NAV2 APOD STON1 C14orf132 NUPR1 NDRG1 CITED2 BBS1 FZD7 MME FAXDC2 NEAT1 SLC38A2

Decreased expression (190):
ABCE1, ADRB2, AK1, ALDH1A3, AMD1, ANXA3, ARF4, ARPC5L, ATP1B1, ATP5MC1, ATP5MF, BAG2, BLMH, BOP1, C1QBP, CACYBP, CCN1, CCND1, CCT2, CCT5, CD320, CDC20, CDC25A, CDC6, CDK4,
CKS2, COTL1, CSE1L, CTPS1, CTSC, CXCL1, CXCL8, CYCS, DBF4, DDX39A, DLC1, DTL, DUSP6, EBP, ECI2, EGR3, EIF2S1, EIF4E, EIF4EBP1, ELOVL6, ELP1, EMG1, ENC1, ENO1, EREG,
EXOSC2, EZH2, FABP5, FAM216A, FEN1, FGFBP1, FJX1, FKBP11, FKBP14, FOSL1, GALE, GALNT3, GCH1, GINS1, GINS2, GLIPR1, H4C3, HBEGF, HNRNPAB, HPRT1, HSP90AA1, HSPA1A, HSPA8, HSPD1, HSPE1,
HSPH1, IFRD2, IMPA2, INPP5A, KRT6B, LAPTM4B, LBR, LCN2, LRRC59, LSM4, LSM7, LTF, MAK16, MALL, MAP2K3, MCM10, MCM3, MCM4, MCM5, ME2, MLEC, MLLT11, MMP9, MRPL12, MRTO4,
MUC5B, MYBL2, MYCBP, NAV3, NME1, NOLC1, NOP16, NOP56, NUP98, NXT1, ODC1, PAICS, PARP2, PCNA, PDSS1, PGC, PGM1, PHB1, PHLDA1, PHLDA2, PI3, PLAC8, PNP, POLE2, POLR3G,
POLR3K, POP5, PPIF, PRPF19, PRPS1, PSME3, PSMG1, PUM3, PUS7, QDPR, RANBP1, RFC2, RFC3, RRM2, RRS1, RUVBL1, S100A2, S100A9, S100P, SCARB1, SCGB2A1, SCML1, SDC1, SFN, SKP2,
SLIRP, SLPI, SNRPB, SNRPF, SPATS2L, SRM, SRPRB, SRSF2, SRSF3, SRSF7, SSR1, TESC, TFF3, TFRC, TGFA, TIMM13, TIMM8B, TIPIN, TMEM158, TNC, TNFRSF12A, TRAPPC3, TRIP13, TRMT11, TSPAN8,
TUBB4B, TUBB6, TXN, UAP1, UBE2N, UBE2S, UCHL3, UCHL5, UCK2, USP1, VAPB, VRK1, WDR12, WNT5A, YRDC

Gene list: BRD-K02708799_GSK-1059615_MCF10A_24_h_3.33_um
